Organism: Homo sapiens
Source: Harmonizome dataset Tahoe Therapeutics Tahoe 100M Perturbation Atlas
Set type: drug perturbation
Association: gene-drug perturbation associations by differential expression of gene following drug perturbation
Measurement: gene expression by RNA-seq

Increased expression (100):
FAM13A NAMPT HSPA5 UBR5 KDM3A PRELID2 SDK1 RBM39 PLOD2 HSP90AB1 HSP90B1 ITPR1 ERO1A NPM1 PDK3 DLG1 HELZ AKAP12 GOLGA4 AGAP1 UBA6 PIAS2 SLC5A3 OGA ESYT2
PDE4D ZNF292 NAP1L1 RBPJ TRIO USP3 FMNL2 NGLY1 CCNY FHIP1A GBE1 PARP8 MEF2A ERRFI1 KCNMA1 MXI1 RICTOR KANSL1 GPRC5A CXCL8 RIOK3 ELL2 LRRFIP2 KMT2C XPO1
PJA2 CNOT2 UBE2E2 HNRNPA2B1 BNIP3L TAS2R14 KDM2A YEATS2 ATP13A3 CNOT4 RNF145 CAMK1D TPD52 RLF ENO1 MARCHF6 PPP2R2A PTPRJ MATR3 CDH13 LCOR PTMA WAC NFAT5 UBE2O
BZW1 KIF5B SPAG9 ZFAND3 HERC3 RAB8B HNRNPA1 PGK1 APP LCORL PTK2 ANKRD11 DYRK1A QKI MTSS1 HNRNPU BTAF1 LRRC8C SEPTIN7 ANKRD36 KCTD16 PPP2R5E NEK7 DTNA MYCBP2

Decreased expression (100):
- CD44 (CD44 molecule (IN blood group))
- GAPDH (glyceraldehyde-3-phosphate dehydrogenase)
- CD55 (CD55 molecule (Cromer blood group))
- OSMR (oncostatin M receptor)
- GLCCI1 (glucocorticoid induced 1)
- SIPA1L1 (signal induced proliferation associated 1 like 1)
- P4HB (prolyl 4-hydroxylase subunit beta)
- VIM (vimentin)
- IGFBP3 (insulin like growth factor binding protein 3)
- MYC (MYC proto-oncogene, bHLH transcription factor)
- PHLDA1 (pleckstrin homology like domain family A member 1)
- PITPNC1 (phosphatidylinositol transfer protein cytoplasmic 1)
- LOX (lysyl oxidase)
- NTN4 (netrin 4)
- TFPI (tissue factor pathway inhibitor)
- EGR1 (early growth response 1)
- TMSB10 (thymosin beta 10)
- PTPN12 (protein tyrosine phosphatase non-receptor type 12)
- FNDC3B (fibronectin type III domain containing 3B)
- SEMA3A (semaphorin 3A)
- EGFR (epidermal growth factor receptor)
- KYNU (kynureninase)
- FTL (ferritin light chain)
- ZEB2 (zinc finger E-box binding homeobox 2)
- NRP1 (neuropilin 1)
- ANKRD28 (ankyrin repeat domain 28)
- TNNC1 (troponin C1, slow skeletal and cardiac type)
- SRGAP1 (SLIT-ROBO Rho GTPase activating protein 1)
- TGM2 (transglutaminase 2)
- NHS (NHS actin remodeling regulator)
- IL1R1 (interleukin 1 receptor type 1)
- FTH1 (ferritin heavy chain 1)
- CSGALNACT1 (chondroitin sulfate N-acetylgalactosaminyltransferase 1)
- HEG1 (heart development protein with EGF like domains 1)
- PALM2AKAP2 (PALM2 and AKAP2 fusion)
- RAP1B (RAP1B, member of RAS oncogene family)
- MT2A (metallothionein 2A)
- NPC1 (NPC intracellular cholesterol transporter 1)
- NCOA7 (nuclear receptor coactivator 7)
- ARIH1 (ariadne RBR E3 ubiquitin protein ligase 1)
- ZC3H12C (zinc finger CCCH-type containing 12C)
- KSR1 (kinase suppressor of ras 1)
- DCBLD2 (discoidin, CUB and LCCL domain containing 2)
- RAB27B (RAB27B, member RAS oncogene family)
- HMGA1 (high mobility group AT-hook 1)
- STK38L (serine/threonine kinase 38 like)
- NR3C1 (nuclear receptor subfamily 3 group C member 1)
- HMGA2 (high mobility group AT-hook 2)
- RNF24 (ring finger protein 24)
- VMP1 (vacuole membrane protein 1)
- GFPT2 (glutamine--fructose-6-phosphate transaminase 2)
- DOCK5 (dedicator of cytokinesis 5)
- FN1 (fibronectin 1)
- PABPC1 (poly(A) binding protein cytoplasmic 1)
- VCL (vinculin)
- SPRED2 (sprouty related EVH1 domain containing 2)
- BPTF (bromodomain PHD finger transcription factor)
- AKAP9 (A-kinase anchoring protein 9)
- ZBTB38 (zinc finger and BTB domain containing 38)
- AADAC (arylacetamide deacetylase)
- ANKRD17 (ankyrin repeat domain 17)
- RFFL (ring finger and FYVE like domain containing E3 ubiquitin protein ligase)
- ECE1 (endothelin converting enzyme 1)
- DUSP16 (dual specificity phosphatase 16)
- NDRG1 (N-myc downstream regulated 1)
- PAPPA (pappalysin 1)
- ARHGAP5 (Rho GTPase activating protein 5)
- EHBP1 (EH domain binding protein 1)
- NABP1 (nucleic acid binding protein 1)
- COPA (coat protein complex I subunit alpha)
- MAP4K4 (mitogen-activated protein kinase kinase kinase kinase 4)
- SYAP1 (synapse associated protein 1)
- FRMD4A (FERM domain containing 4A)
- TUT7 (terminal uridylyl transferase 7)
- VRK2 (VRK serine/threonine kinase 2)
- PDLIM5 (PDZ and LIM domain 5)
- AOPEP (aminopeptidase O (putative))
- ERN1 (endoplasmic reticulum to nucleus signaling 1)
- PID1 (phosphotyrosine interaction domain containing 1)
- ARID3B (AT-rich interaction domain 3B)
- FBXL13 (F-box and leucine rich repeat protein 13)
- GNB1 (G protein subunit beta 1)
- MEIS1 (Meis homeobox 1)
- ITGA2 (integrin subunit alpha 2)
- RPS19 (ribosomal protein S19)
- MAML2 (mastermind like transcriptional coactivator 2)
- IQGAP1 (IQ motif containing GTPase activating protein 1)
- PHF14 (PHD finger protein 14)
- RALA (RAS like proto-oncogene A)
- ANTXR2 (ANTXR cell adhesion molecule 2)
- PTPRK (protein tyrosine phosphatase receptor type K)
- SAMD4A (sterile alpha motif domain containing 4A)
- EFNA5 (ephrin A5)
- RPLP1 (ribosomal protein lateral stalk subunit P1)
- SLC4A7 (solute carrier family 4 member 7)
- MAP1B (microtubule associated protein 1B)
- PCNX4 (pecanex 4)
- ATF7 (activating transcription factor 7)
- DSCAM (DS cell adhesion molecule)
- BRIP1 (BRCA1 interacting DNA helicase 1)

Gene set: Bosentan (hydrate)_NCI-H1792
Bosentan (hydrate) perturbation in NCI-H1792 cell line (Tahoe Therapeutics)
